Set: trichostatin A-7550
Species: Homo sapiens
Database: Harmonizome dataset CMAP Signatures of Differentially Expressed Genes for Small Molecules
Set type: small molecule perturbation
Association: gene-small molecule associations by differential expression of gene following small molecule perturbation
Measurement: gene expression by microarray

Increased expression (99):
- CORO1A (coronin 1A)
- HSPA2 (heat shock protein family A (Hsp70) member 2)
- ATG2A (autophagy related 2A)
- LIMA1 (LIM domain and actin binding 1)
- RAB11FIP1 (RAB11 family interacting protein 1)
- GLS (glutaminase)
- C14orf132 (chromosome 14 open reading frame 132)
- GTF2B (general transcription factor IIB)
- DNAJC12 (DnaJ heat shock protein family (Hsp40) member C12)
- PKD1 (polycystin 1, transient receptor potential channel interacting)
- GIT2 (GIT ArfGAP 2)
- TUFT1 (tuftelin 1)
- ZNF204P (zinc finger protein 204, pseudogene)
- SH3GL3 (SH3 domain containing GRB2 like 3, endophilin A3)
- KLHL24 (kelch like family member 24)
- KIDINS220 (kinase D interacting substrate 220)
- SELENOP (selenoprotein P)
- DNAJC6 (DnaJ heat shock protein family (Hsp40) member C6)
- AHNAK2 (AHNAK nucleoprotein 2)
- IRF6 (interferon regulatory factor 6)
- DPYSL4 (dihydropyrimidinase like 4)
- PADI3 (peptidyl arginine deiminase 3)
- RAB40B (RAB40B, member RAS oncogene family)
- AHR (aryl hydrocarbon receptor)
- WIPI1 (WD repeat domain, phosphoinositide interacting 1)
- PIK3CD (phosphatidylinositol-4,5-bisphosphate 3-kinase catalytic subunit delta)
- CSRP2 (cysteine and glycine rich protein 2)
- RANBP10 (RAN binding protein 10)
- ZDHHC11 (zDHHC palmitoyltransferase 11)
- SOAT1 (sterol O-acyltransferase 1)
- PRPH (peripherin)
- HEY1 (hes related family bHLH transcription factor with YRPW motif 1)
- ADK (adenosine kinase)
- GLCE (glucuronic acid epimerase)
- NPL (N-acetylneuraminate pyruvate lyase)
- TXNIP (thioredoxin interacting protein)
- ADD3 (adducin 3)
- ST3GAL5 (ST3 beta-galactoside alpha-2,3-sialyltransferase 5)
- TNFAIP8 (TNF alpha induced protein 8)
- GCHFR (GTP cyclohydrolase I feedback regulator)
- FN1 (fibronectin 1)
- MAP1LC3B (microtubule associated protein 1 light chain 3 beta)
- MXI1 (MAX interactor 1, dimerization protein)
- TRIM2 (tripartite motif containing 2)
- PKIA (cAMP-dependent protein kinase inhibitor alpha)
- SLC17A7 (solute carrier family 17 member 7)
- DHRS2 (dehydrogenase/reductase 2)
- PCDH9 (protocadherin 9)
- WDR47 (WD repeat domain 47)
- SNAPC1 (small nuclear RNA activating complex polypeptide 1)
- INSIG1 (insulin induced gene 1)
- ALDOC (aldolase, fructose-bisphosphate C)
- CTSV (cathepsin V)
- RPL3L (ribosomal protein L3 like)
- MLF1 (myeloid leukemia factor 1)
- LPIN1 (lipin 1)
- GRK5 (G protein-coupled receptor kinase 5)
- ARHGAP29 (Rho GTPase activating protein 29)
- RPS6KA5 (ribosomal protein S6 kinase A5)
- KIF5C (kinesin family member 5C)
- RGS2 (regulator of G protein signaling 2)
- SERPINI1 (serpin family I member 1)
- CHCHD7 (coiled-coil-helix-coiled-coil-helix domain containing 7)
- TUBB2A (tubulin beta 2A class IIa)
- SERPINB9 (serpin family B member 9)
- WDR19 (WD repeat domain 19)
- FYN (FYN proto-oncogene, Src family tyrosine kinase)
- PPP1R3C (protein phosphatase 1 regulatory subunit 3C)
- CDKN2D (cyclin dependent kinase inhibitor 2D)
- ACSBG1 (acyl-CoA synthetase bubblegum family member 1)
- SPTLC2 (serine palmitoyltransferase long chain base subunit 2)
- TMSB15A (thymosin beta 15A)
- KIF13B (kinesin family member 13B)
- FSCN1 (fascin actin-bundling protein 1)
- CRISPLD2 (cysteine rich secretory protein LCCL domain containing 2)
- BAIAP3 (BAI1 associated protein 3)
- NXN (nucleoredoxin)
- GEM (GTP binding protein overexpressed in skeletal muscle)
- GLRX (glutaredoxin)
- ZCCHC24 (zinc finger CCHC-type containing 24)
- RUNDC3B (RUN domain containing 3B)
- MAP2K3 (mitogen-activated protein kinase kinase 3)
- CCDC28A (coiled-coil domain containing 28A)
- GCDH (glutaryl-CoA dehydrogenase)
- STXBP1 (syntaxin binding protein 1)
- MMD (monocyte to macrophage differentiation associated)
- SYT11 (synaptotagmin 11)
- CYP46A1 (cytochrome P450 family 46 subfamily A member 1)
- NEK1 (NIMA related kinase 1)
- CYB5R1 (cytochrome b5 reductase 1)
- NEDD9 (neural precursor cell expressed, developmentally down-regulated 9)
- MAST3 (microtubule associated serine/threonine kinase 3)
- KLHL26 (kelch like family member 26)
- RGL1 (ral guanine nucleotide dissociation stimulator like 1)
- PDE4DIP (phosphodiesterase 4D interacting protein)
- DEGS1 (delta 4-desaturase, sphingolipid 1)
- NPC1 (NPC intracellular cholesterol transporter 1)
- SAT1 (spermidine/spermine N1-acetyltransferase 1)
- EFNB3 (ephrin B3)

Decreased expression (100):
- ZHX2 (zinc fingers and homeoboxes 2)
- GPRC5C (G protein-coupled receptor class C group 5 member C)
- ESRP2 (epithelial splicing regulatory protein 2)
- CDK5RAP2 (CDK5 regulatory subunit associated protein 2)
- SREK1 (splicing regulatory glutamic acid and lysine rich protein 1)
- C11orf68 (chromosome 11 open reading frame 68)
- RPRD2 (regulation of nuclear pre-mRNA domain containing 2)
- GRWD1 (glutamate rich WD repeat containing 1)
- TRIM8 (tripartite motif containing 8)
- GMEB2 (glucocorticoid modulatory element binding protein 2)
- TSKU (tsukushi, small leucine rich proteoglycan)
- HIVEP1 (HIVEP zinc finger 1)
- ACVR2B (activin A receptor type 2B)
- SRSF4 (serine and arginine rich splicing factor 4)
- CCND1 (cyclin D1)
- KCTD15 (potassium channel tetramerization domain containing 15)
- IL4R (interleukin 4 receptor)
- YJU2 (YJU2 splicing factor homolog)
- PHLDA3 (pleckstrin homology like domain family A member 3)
- XBP1 (X-box binding protein 1)
- KEAP1 (kelch like ECH associated protein 1)
- CLDN4 (claudin 4)
- ITPA (inosine triphosphatase)
- JMJD1C (jumonji domain containing 1C)
- FOXA1 (forkhead box A1)
- CPPED1 (calcineurin like phosphoesterase domain containing 1)
- SLC39A7 (solute carrier family 39 member 7)
- FOXC1 (forkhead box C1)
- PRR15L (proline rich 15 like)
- DKK1 (dickkopf Wnt signaling pathway inhibitor 1)
- SMAD7 (SMAD family member 7)
- CBFA2T3 (CBFA2/RUNX1 partner transcriptional co-repressor 3)
- RASGRP1 (RAS guanyl releasing protein 1)
- CYREN (cell cycle regulator of NHEJ)
- BRINP3 (BMP/retinoic acid inducible neural specific 3)
- LMNB1 (lamin B1)
- AP5S1 (adaptor related protein complex 5 subunit sigma 1)
- NRIP1 (nuclear receptor interacting protein 1)
- ADNP (activity dependent neuroprotector homeobox)
- ETAA1 (ETAA1 activator of ATR kinase)
- P2RY6 (pyrimidinergic receptor P2Y6)
- INPP5E (inositol polyphosphate-5-phosphatase E)
- ARMC6 (armadillo repeat containing 6)
- EFNA1 (ephrin A1)
- EXOSC10 (exosome component 10)
- KCNN4 (potassium calcium-activated channel subfamily N member 4)
- TGFBRAP1 (transforming growth factor beta receptor associated protein 1)
- TGIF1 (TGFB induced factor homeobox 1)
- BCAR3 (BCAR3 adaptor protein, NSP family member)
- GALNT14 (polypeptide N-acetylgalactosaminyltransferase 14)
- DFFB (DNA fragmentation factor subunit beta)
- AKAP8 (A-kinase anchoring protein 8)
- DBR1 (debranching RNA lariats 1)
- GATA3 (GATA binding protein 3)
- ACKR3 (atypical chemokine receptor 3)
- MEPCE (methylphosphate capping enzyme)
- IRX5 (iroquois homeobox 5)
- ZNF444 (zinc finger protein 444)
- PRCC (proline rich mitotic checkpoint control factor)
- PRSS22 (serine protease 22)
- IRS1 (insulin receptor substrate 1)
- ZC3H4 (zinc finger CCCH-type containing 4)
- INHBB (inhibin subunit beta B)
- CYP17A1 (cytochrome P450 family 17 subfamily A member 1)
- LRFN4 (leucine rich repeat and fibronectin type III domain containing 4)
- SEMA4C (semaphorin 4C)
- MYC (MYC proto-oncogene, bHLH transcription factor)
- SLC9A2 (solute carrier family 9 member A2)
- CDKN1B (cyclin dependent kinase inhibitor 1B)
- TLCD3A (TLC domain containing 3A)
- SNRNP35 (small nuclear ribonucleoprotein U11/U12 subunit 35)
- TNFRSF1A (TNF receptor superfamily member 1A)
- TRPS1 (transcriptional repressor GATA binding 1)
- CUL1 (cullin 1)
- TOE1 (target of EGR1, exonuclease)
- MSL1 (MSL complex subunit 1)
- COIL (coilin)
- CBR3 (carbonyl reductase 3)
- TOR3A (torsin family 3 member A)
- STC2 (stanniocalcin 2)
- CAPN15 (calpain 15)
- C1orf35 (chromosome 1 open reading frame 35)
- VPS54 (VPS54 subunit of GARP complex)
- ALOX12P2 (arachidonate 12-lipoxygenase pseudogene 2)
- ZNF692 (zinc finger protein 692)
- POLR3B (RNA polymerase III subunit B)
- IFT140 (intraflagellar transport 140)
- EGR3 (early growth response 3)
- ZIC1 (Zic family zinc finger 1)
- TRIB3 (tribbles pseudokinase 3)
- KBTBD4 (kelch repeat and BTB domain containing 4)
- UBXN8 (UBX domain protein 8)
- FJX1 (four-jointed box kinase 1)
- MATK (megakaryocyte-associated tyrosine kinase)
- POGK (pogo transposable element derived with KRAB domain)
- ZNF672 (zinc finger protein 672)
- ZFHX3 (zinc finger homeobox 3)
- CTCF (CCCTC-binding factor)
- CLK4 (CDC like kinase 4)
- FBRS (fibrosin)
